Organism: Homo sapiens
Source: Enrichr library LINCS L1000 Chem Pert
Set type: genes differentially expressed after treatment with a drug or compound
Resource: https://clue.io/

Up-regulated or higher (11):
ADRA1A, AMZ2, B3GALT1, FN1, GYG2, HOMER2, HSP90B1, IFNA2, IL16, PHGDH, SMNDC1

Down-regulated or lower (1):
RECK

Gene list: CPC009 PC3 6H-BRD-K42489623-10.0
